Experiment: VAX2 KO MOUSE GSE19626 CREEDSID GENE 2369 UP
Species: Mus musculus (genes given as human orthologs)
Database: ChEA3 benchmark signatures
Content: genes that go up after a single transcription factor is knocked out, knocked down or overexpressed (GEO study)

Genes (247):
ABCB11, ACSM1, ADARB2, ADRA2B, ADRA2C, AGER, ANKRD33, ANXA4, AOAH, APLN, APOC1, APOH, ARF5, ASGR2, ATOH1, ATP1A3, ATP6V1B1, ATP6V1C2, BAMBI, BATF, BCO1, BCO2, BLNK, BTNL10P, CACNB1,
CACNG2, CACNG3, CALB1, CAMTA2, CBR3, CCK, CD19, CD79A, CDH22, CDK6, CHRNA2, CHST11, CIDEA, CLCN6, CMTM8, CNBD2, CNIH2, COCH, COL2A1, COX4I2, CPB1, CRYBB2, CRYM, CUZD1, CYP26A1,
CYSLTR1, DAPK3, DDX3Y, DHRS2, DPYSL2, DPYSL4, DUSP13B, DUSP15, DYRK1B, DYSF, EAF2, EGR2, EPM2AIP1, EPOR, FAM110A, FAM181B, FBLN2, FBP1, FCAMR, FOXJ1, FPGS, FPR2, FXYD7, FZD9, GALC,
GBP6, GCK, GCKR, GDF9, GPR65, GSDMA, GSS, GUCA2B, H1-10, H2AC25, H2AJ, H3C4, H4C1, HGFAC, HSPA1L, HSPBP1, ID1, ID3, IER5L, IFNA4, IL15, IL17RC, IL36A, IMPDH1, INO80B,
ITGB4, JOSD2, KAZN, KCNA5, KCNAB1, KDM5D, KLC2, KLHL36, KRT4, KRT75, LCAT, LCE1F, LENG8, LGALS4, LGALS7, LHX4, LINGO1, LIPF, LMO2, LPAR3, LRRC49, LTC4S, MAD1L1, MASP2, MAST1,
MBD3, MCF2, MEIG1, MIR425, MPST, MRPS12, MS4A2, MTFP1, MUSK, MYBPC3, MYLIP, MYO7A, MYO7B, NAA80, NCF4, NHEJ1, NKG7, NMNAT3, NOBOX, NPTX2, NPY, NR1D1, NR1I4, NR2F6, NRG3,
OIT3, OPTC, OS9, PALM, PCDH1, PCDHB2, PCDHB9, PCSK1N, PCSK4, PCTP, PDE1C, PDE6H, PEAK1, PHEX, PIGT, PITX3, PLA2G2C, PLS1, PMF1, POP4, PPARD, PPP1R14A, PRG2, PRKCG, PSORS1C2,
PTMS, PTPN20, PVALB, RABAC1, REL, RGS20, RPH3A, RPRM, SAXO4, SEC14L2, SERPIND1, SETD7, SH3GL3, SHKBP1, SLC15A2, SLC1A6, SLC23A3, SLC25A42, SLC35F4, SLC47A1, SLC5A8, SLC6A3, SLC6A9, SLC7A11, SNAI1,
SNX11, STAG3, STXBP2, SYTL3, TAS1R2, TBX2, TBX3, TC2N, TFPI2, TGFB1, TH, TIMP4, TKFC, TM4SF5, TMED8, TMEM121, TMEM71, TNFRSF13C, TOMM40, TPGS1, TRIM6, TSLIG3C, TSSK6, TUBD1, TULP1,
UBE2M, UCN2, UPB1, USH1C, USP27X, USP9Y, UTS2R, UTY, VARS1, VAV1, VAX2, VPS72, VTN, VWA8, WFIKKN1, WNT16, XYLT2, YBX2, ZBTB12, ZBTB3, ZC3H12A, ZP3
